# GSK3B KNOCKDOWN HUMAN GSE35351 SAMPLE 1934

Organism: Homo sapiens
Source: KEA3, kinase perturbations GEO library
Content: genes that change after a single kinase is perturbed (GEO study)

Genes (223):
ABCA4 ABLIM1 ADHFE1 AHRR AKR1B1 ALDH5A1 ANGPTL8 ANKRD33B ANKRD36B APOBEC3G ARHGEF17 ARHGEF6 ARL9 ARNT2 ARRDC4 ASCL2 ASS1 ATCAY ATF7IP2 BANP BASP1 BBX BDKRB2 BTK C14orf132
C1orf226 C3 CACNA1F CALCOCO1 CBX7 CCDC24 CCL2 CCL5 CCNDBP1 CCNP CD38 CDC42EP4 CEND1 CFAP206 CHI3L2 CNN3 CNTNAP1 COL17A1 CPAMD8 CRIPTO3 CRYBG3 CRYGC CRYGN CTSF CX3CL1
CXXC5 CYS1 DCST1 DDR2 DISC1 DNAI7 DPEP3 DYNLRB2 EDN1 ELOVL6 EMX2OS FAAP100 FAM151A FAM169A FAM171A1 FAXC FLJ22184 FNDC7 FZD2 GABRR2 GALM GALNT15 GAS6 GAS8-AS1 GH2
GJA3 GKAP1 GLUL GLYR1 GMPR GOLGA6D GOLGB1 GP9 GSAP GSDME GSK3B HHAT HOTAIR HOXA5 HOXC10 IGFBP2 IGIP INHBB INPP5J JAKMIP3 JMY KCNB1 KHDC4 KIZ KLHDC9
KRT14 KRT83 L1CAM LGALS3BP LINC00342 LINC00347 LINGO1 LMNTD2 LOC100132661 LOC100288656 LOC100290278 LOC100505711 LOC100506076 LOC100506271 LOC100506563 LOC100507336 LOC100507424 LOC101928134 LOC101929549 LOC284379 LOC285043 LOC441124 LOC692247 LOC727869 LOXL4
LTB MAGEE1 MAMDC2 MAPK8IP2 MATN2 MB MEOX1 MGAT5 MN1 MPDZ MRAS MST1 MYBPC3 MYOD1 NAT2 NBL1 NEURL1B NKD2 NME5 NOS1AP NPR2 NUAK2 ODAD3 OSBPL3 P2RX7
PALMD PDZD4 PINK1 PLPP7 POMC PRR30 PRRT2 PSMG3-AS1 PTCHD4 PTGFRN PTGS1 PYCARD RAET1E RASD2 RAX RBP1 RENBP RFTN1 RSRP1 SAMD11 SCNN1B SCUBE2 SERPINA6 SH3RF3 SHROOM3
SKIDA1 SLC18B1 SLC26A2 SLC46A3 SLCO3A1 SMKR1 SMR3B SPRR4 SRGN ST6GALNAC2 STAR STAU2-AS1 STK33 SUSD2 SYNGR3 TBC1D13 TBC1D3H TBC1D4 TCF7L1 TECTB TEX13B TEX38 TFAP2C TFCP2L1 TGFBR3
TGM7 THBS3 THY1 TLE2 TLR9 TMEM130 TMEM151A TNFAIP2 TRANK1 TRIM22 TRIM73 TSSK1B TUBB2B UBE2L6 VSTM2L WFDC21P WNT8B ZBTB41 ZFP57 ZGLP1 ZNF177 ZNF541 ZNF618
